Organism: Mus musculus
Source: Enrichr library RummaGEO DrugPerturbations 2025
Set type: genes differentially expressed after treatment with a drug or compound
Resource: https://rummageo.com/

Up-regulated or higher (6):
- Zkscan7 (zinc finger with KRAB and SCAN domains 7)
- Elavl4 (ELAV like RNA binding protein 4)
- Tmie (transmembrane inner ear)
- Rgs9bp (regulator of G-protein signalling 9 binding protein)
- Msrb2 (methionine sulfoxide reductase B2)
- Gng8 (guanine nucleotide binding protein (G protein), gamma 8)

Down-regulated or lower (7):
- Dcn (decorin)
- Dlk1 (delta like non-canonical Notch ligand 1)
- Lonrf2 (LON peptidase N-terminal domain and ring finger 2)
- Mme (membrane metallo endopeptidase)
- Myh3 (myosin, heavy polypeptide 3, skeletal muscle, embryonic)
- Rorc (RAR-related orphan receptor gamma)
- Zfhx4 (zinc finger homeodomain 4)

Gene list: GSE123825 1 V 3 GLUTAMINE MOUSE
Study: GSE123825
